BRD-A58924247_2-[(chloroacetyl)(4-methoxyphenyl)amino]-N-cyclohexyl-2-pyridin-3-ylacetamide_A549_6.0_h_10.0_um
Homo sapiens, Harmonizome dataset LINCS L1000 CMAP Signatures of Differentially Expressed Genes for Small Molecules

Set type: small molecule perturbation
Association: gene-small molecule associations by differential expression of gene following small molecule perturbation
Measurement: gene expression by L1000 assay

Increased expression (106):
GARS1, KLHL24, EGR1, HCAR3, NEAT1, JMJD6, NFE2L1, H1-0, IGFBP5, PCK2, IER3, SMARCA4, MAGEA3, TRIM2, VEGFA, IGFBP2, BNIP3L, KRT14, KTN1, HERPUD1, FOS, STC1, BRD2, NDRG1, SLC75A1,
ASS1, CTNNA1, ADM, INSR, MXI1, DMTF1, WSB1, HSPA5, SCGB2A2, GTPBP2, WBP4, CRABP2, ATP1A1, CRISP3, CCNL1, IGL, HSPG2, CDK5RAP3, SERPINE1, 1060P11.3, ACKR3, CTTN, TSC22D3, MAN1A1, DIPK1A,
OLFML2A, JUN, PELI1, GAS6, KLF4, ATF3, BRD4, H1-2, CLGN, AKAP13, COL11A1, TRIB3, PTGS2, PPFIA1, ASNS, COXFA4L2, ADGRF5, PNKP, DSP, TCF7L2, CD40, KDM6B, HMOX1, GBP1, SHMT2,
CD55, KDM3A, P4HB, DDIT3, PRRC2C, HBP1, PLVAP, MYO1B, PAM, SNX11, PPP1R15A, ZFP36, SEC14L1, ZFP36L1, DDIT4, SCPEP1, EPAS1, SFN, FOSB, HOXD1, KLF6, SERPING1, HSPA6, DUSP1, RBPJ,
NUCB1, PKD1P1, NPC1, RSRC2, XIST, SARS1

Decreased expression (147):
- PRKCB (protein kinase C beta)
- RNASET2 (ribonuclease T2)
- MAP2K6 (mitogen-activated protein kinase kinase 6)
- SIK1 (salt inducible kinase 1)
- SACS (sacsin molecular chaperone)
- NQO1 (NAD(P)H quinone dehydrogenase 1)
- UPK1B (uroplakin 1B)
- CDC42EP4 (CDC42 effector protein 4)
- C3 (complement C3)
- CRIP1 (cysteine rich protein 1)
- DLD (dihydrolipoamide dehydrogenase)
- CEBPA (CCAAT enhancer binding protein alpha)
- PBX1 (PBX homeobox 1)
- PIP4K2B (phosphatidylinositol-5-phosphate 4-kinase type 2 beta)
- CDH2 (cadherin 2)
- AKAP7 (A-kinase anchoring protein 7)
- TSKU (tsukushi, small leucine rich proteoglycan)
- GPX1 (glutathione peroxidase 1)
- AGR2 (anterior gradient 2, protein disulphide isomerase family member)
- DEFB1 (defensin beta 1)
- BAMBI (BMP and activin membrane bound inhibitor)
- SUB1 (SUB1 regulator of transcription)
- DUSP4 (dual specificity phosphatase 4)
- TFAM (transcription factor A, mitochondrial)
- TM4SF1 (transmembrane 4 L six family member 1)
- BASP1 (brain abundant membrane attached signal protein 1)
- TSPAN8 (tetraspanin 8)
- HEXIM1 (HEXIM P-TEFb complex subunit 1)
- PLAC8 (placenta associated 8)
- BIN1 (bridging integrator 1)
- TFPI2 (tissue factor pathway inhibitor 2)
- CHCHD7 (coiled-coil-helix-coiled-coil-helix domain containing 7)
- HOXA5 (homeobox A5)
- MSH6 (mutS homolog 6)
- ID1 (inhibitor of DNA binding 1)
- GRSF1 (G-rich RNA sequence binding factor 1)
- HOXA10 (homeobox A10)
- SRP72 (signal recognition particle 72)
- NAP1L1 (nucleosome assembly protein 1 like 1)
- AMD1 (adenosylmethionine decarboxylase 1)
- ALDH3A1 (aldehyde dehydrogenase 3 family member A1)
- MB (myoglobin)
- KLF10 (KLF transcription factor 10)
- RBM3 (RNA binding motif protein 3)
- C6orf62 (chromosome 6 open reading frame 62)
- CBFB (core-binding factor subunit beta)
- SLC25A46 (solute carrier family 25 member 46)
- LGALS1 (galectin 1)
- UBE2N (ubiquitin conjugating enzyme E2 N)
- CCND1 (cyclin D1)
- JADE2 (jade family PHD finger 2)
- PDXK (pyridoxal kinase)
- ASH2L (ASH2 like, histone lysine methyltransferase complex subunit)
- CCL2 (C-C motif chemokine ligand 2)
- DCK (deoxycytidine kinase)
- CCNG1 (cyclin G1)
- CAPZA2 (capping actin protein of muscle Z-line subunit alpha 2)
- NACC2 (NACC family member 2)
- DDX3Y (DEAD-box helicase 3 Y-linked)
- HSPA14 (heat shock protein family A (Hsp70) member 14)
- TOX3 (TOX high mobility group box family member 3)
- TRAPPC4 (trafficking protein particle complex subunit 4)
- TNFAIP2 (TNF alpha induced protein 2)
- SRC (SRC proto-oncogene, non-receptor tyrosine kinase)
- HPGD (15-hydroxyprostaglandin dehydrogenase)
- CRYBG1 (crystallin beta-gamma domain containing 1)
- VCAN (versican)
- SORBS1 (sorbin and SH3 domain containing 1)
- TXNDC9 (thioredoxin domain containing 9)
- SLC27A2 (solute carrier family 27 member 2)
- SLC1A1 (solute carrier family 1 member 1)
- STEAP1 (STEAP family member 1)
- RRP1B (ribosomal RNA processing 1B)
- EIF4B (eukaryotic translation initiation factor 4B)
- LDHB (lactate dehydrogenase B)
- ADO (2-aminoethanethiol dioxygenase)
- TOMM70 (translocase of outer mitochondrial membrane 70)
- CYP3A5 (cytochrome P450 family 3 subfamily A member 5)
- BMI1 (BMI1 proto-oncogene, polycomb ring finger)
- SERPINB9 (serpin family B member 9)
- PIK3R1 (phosphoinositide-3-kinase regulatory subunit 1)
- LYPLA1 (lysophospholipase 1)
- CASP8 (caspase 8)
- ELF3 (E74 like ETS transcription factor 3)
- RARRES1 (retinoic acid receptor responder 1)
- CCNA2 (cyclin A2)
- PPP3CA (protein phosphatase 3 catalytic subunit alpha)
- COPS4 (COP9 signalosome subunit 4)
- COX11 (cytochrome c oxidase copper chaperone COX11)
- SERPINB6 (serpin family B member 6)
- LY75 (lymphocyte antigen 75)
- MRPL15 (mitochondrial ribosomal protein L15)
- PRP4K (pre-mRNA processing factor kinase PRP4K)
- ATF1 (activating transcription factor 1)
- GPRC5A (G protein-coupled receptor class C group 5 member A)
- GRB14 (growth factor receptor bound protein 14)
- LSM1 (LSM1 homolog, mRNA degradation associated)
- PRR7 (proline rich 7, synaptic)
- FANCF (FA complementation group F)
- RGS2 (regulator of G protein signaling 2)
- FABP7 (fatty acid binding protein 7)
- TSPAN6 (tetraspanin 6)
- GPX2 (glutathione peroxidase 2)
- CBR3 (carbonyl reductase 3)
- IGHM (immunoglobulin heavy constant mu)
- CDC14B (cell division cycle 14B)
- KRT7 (keratin 7)
- NRIP1 (nuclear receptor interacting protein 1)
- EPN2 (epsin 2)
- PSMA6 (proteasome 20S subunit alpha 6)
- HOPX (HOP homeobox)
- YTHDF1 (YTH N6-methyladenosine RNA binding protein F1)
- G3BP2 (G3BP stress granule assembly factor 2)
- CXCL5 (C-X-C motif chemokine ligand 5)
- CD24 (CD24 molecule)
- ID2 (inhibitor of DNA binding 2)
- TFF1 (trefoil factor 1)
- AURKA (aurora kinase A)
- ADI1 (acireductone dioxygenase 1)
- SEPHS1 (selenophosphate synthetase 1)
- NSDHL (NAD(P) dependent 3-beta-hydroxysteroid dehydrogenase NSDHL)
- CXCL2 (C-X-C motif chemokine ligand 2)
- LYZ (lysozyme)
- MMP7 (matrix metallopeptidase 7)
- NNMT (nicotinamide N-methyltransferase)
- RRS1 (regulator of ribosome synthesis 1)
- LMO2 (LIM domain only 2)
- MARCKSL1 (MARCKS like 1)
- SLC44A4 (solute carrier family 44 member 4)
- NFKBIA (NFKB inhibitor alpha)
- PLN (phospholamban)
- NPY1R (neuropeptide Y receptor Y1)
- PIK3C2B (phosphatidylinositol-4-phosphate 3-kinase catalytic subunit type 2 beta)
- CEACAM6 (CEA cell adhesion molecule 6)
- LAMP5 (lysosome associated membrane protein 5)
- MYBL1 (MYB proto-oncogene like 1)
- S100P (S100 calcium binding protein P)
- PROM1 (prominin 1)
- PRORP (protein only RNase P catalytic subunit)
- SOX4 (SRY-box transcription factor 4)
- ALDH3A2 (aldehyde dehydrogenase 3 family member A2)
- DAPK1 (death associated protein kinase 1)
- PON2 (paraoxonase 2)
- ADH5 (alcohol dehydrogenase 5 (class III), chi polypeptide)
- BST2 (bone marrow stromal cell antigen 2)
- MPHOSPH9 (M-phase phosphoprotein 9)
- C1RL (complement C1r subcomponent like)
